# LJP008 A549 24H-I-BET-10

Organism: Homo sapiens
Source: Enrichr library LINCS L1000 Chem Pert
Set type: genes differentially expressed after treatment with a drug or compound
Resource: https://clue.io/

Up-regulated or higher (38):
KDM7A, ODC1, KRT5, CALM1, DUSP14, ADI1, PPP3CA, TACSTD2, SERPINB3, H2BC4, H2BC6, GAS1, GSTM3, PODXL, IMPDH2, H2AC6, ENPP2, IL13RA2, CCDC85B, H2BC7, H2BC12L, SERPINB5, MT1X, DAAM1, H2BC9,
TPD52L1, FZD7, S100A8, ITGA6, XK, ORM1, STXBP1, PRPF4, H2BC12, PABPC4, H1-2, RGS13, S100A7

Down-regulated or lower (84):
- AMACR (alpha-methylacyl-CoA racemase)
- ARL4C (ARF like GTPase 4C)
- ARSL (arylsulfatase L)
- B3GNT1
- BICC1 (BicC family RNA binding protein 1)
- C5 (complement C5)
- CA12 (carbonic anhydrase 12)
- CCL2 (C-C motif chemokine ligand 2)
- CCL20 (C-C motif chemokine ligand 20)
- CEACAM6 (CEA cell adhesion molecule 6)
- COL4A2 (collagen type IV alpha 2 chain)
- CP (ceruloplasmin)
- CRIM1 (cysteine rich transmembrane BMP regulator 1)
- CRYZ (crystallin zeta)
- CXCL14 (C-X-C motif chemokine ligand 14)
- CXCL5 (C-X-C motif chemokine ligand 5)
- EDN1 (endothelin 1)
- ELF3 (E74 like ETS transcription factor 3)
- FGA (fibrinogen alpha chain)
- FGB (fibrinogen beta chain)
- FGG (fibrinogen gamma chain)
- FGL1 (fibrinogen like 1)
- FHL2 (four and a half LIM domains 2)
- FXYD2 (FXYD domain containing ion transport regulator 2)
- GLRX (glutaredoxin)
- GULP1 (GULP PTB domain containing engulfment adaptor 1)
- HMGCS1 (3-hydroxy-3-methylglutaryl-CoA synthase 1)
- HMOX1 (heme oxygenase 1)
- HOXA5 (homeobox A5)
- HOXB2 (homeobox B2)
- HOXB7 (homeobox B7)
- IGFBP3 (insulin like growth factor binding protein 3)
- IL32 (interleukin 32)
- JADE2 (jade family PHD finger 2)
- KDELR3 (KDEL endoplasmic reticulum protein retention receptor 3)
- KEAP1 (kelch like ECH associated protein 1)
- LIF (LIF interleukin 6 family cytokine)
- LOX (lysyl oxidase)
- LRRC41 (leucine rich repeat containing 41)
- MLPH (melanophilin)
- MYRF (myelin regulatory factor)
- NECTIN3 (nectin cell adhesion molecule 3)
- NEFL (neurofilament light chain)
- NIBAN1 (niban apoptosis regulator 1)
- NNT (nicotinamide nucleotide transhydrogenase)
- NPTX1 (neuronal pentraxin 1)
- NRIP1 (nuclear receptor interacting protein 1)
- NRP1 (neuropilin 1)
- NTS (neurotensin)
- OLFML3 (olfactomedin like 3)
- PAIP1 (poly(A) binding protein interacting protein 1)
- PDE4B (phosphodiesterase 4B)
- PLAAT4 (phospholipase A and acyltransferase 4)
- PLPP2 (phospholipid phosphatase 2)
- POLE2 (DNA polymerase epsilon 2, accessory subunit)
- PPARG (peroxisome proliferator activated receptor gamma)
- PRSS23 (serine protease 23)
- PTGS2 (prostaglandin-endoperoxide synthase 2)
- PYCR1 (pyrroline-5-carboxylate reductase 1)
- QPRT (quinolinate phosphoribosyltransferase)
- RAP1GAP (RAP1 GTPase activating protein)
- RASGRP1 (RAS guanyl releasing protein 1)
- RBPMS (RNA binding protein, mRNA processing factor)
- RGS2 (regulator of G protein signaling 2)
- RHOBTB1 (Rho related BTB domain containing 1)
- SERPINA1 (serpin family A member 1)
- SGCE (sarcoglycan epsilon)
- SLC3A1 (solute carrier family 3 member 1)
- SNAP25 (synaptosome associated protein 25)
- SPRY2 (sprouty RTK signaling antagonist 2)
- SST (somatostatin)
- ST3GAL5 (ST3 beta-galactoside alpha-2,3-sialyltransferase 5)
- STEAP1 (STEAP family member 1)
- TF (transferrin)
- TFPI (tissue factor pathway inhibitor)
- TFPI2 (tissue factor pathway inhibitor 2)
- TM4SF1 (transmembrane 4 L six family member 1)
- TM4SF4 (transmembrane 4 L six family member 4)
- TOX3 (TOX high mobility group box family member 3)
- TRBC1 (T cell receptor beta constant 1)
- UGT2B28 (UDP glucuronosyltransferase family 2 member B28)
- VAV3 (vav guanine nucleotide exchange factor 3)
- VCAN (versican)
- WFDC2 (WAP four-disulfide core domain 2)
